Organism: Homo sapiens
Source: Enrichr library LINCS L1000 Chem Pert
Set type: genes differentially expressed after treatment with a drug or compound
Resource: https://clue.io/

Up-regulated or higher (24):
DICER1, PTK2B, ABCA1, HHLA1, PMM2, FMR1, EHD2, ALDOB, TM4SF1, NR0B1, CEP97, DMAC2L, TMEM258, COMT, RNF34, APBA1, HSP90B1, DTL, SMC1A, ERGIC3, SYNGR3, AMT, NR0B2, AMZ2

Down-regulated or lower (11):
- AKR1C1 (aldo-keto reductase family 1 member C1)
- ASMT (acetylserotonin O-methyltransferase)
- CAMSAP1 (calmodulin regulated spectrin associated protein 1)
- CAPRIN2 (caprin family member 2)
- DDX17 (DEAD-box helicase 17)
- PTPRC (protein tyrosine phosphatase receptor type C)
- RRP1B (ribosomal RNA processing 1B)
- UCP3 (uncoupling protein 3)
- ZNF821 (zinc finger protein 821)
- ZNF83 (zinc finger protein 83)
- ZNF862 (zinc finger protein 862)

Gene set: CPC018 A375 6H-BRD-K91781484-10.0
